Organism: Homo sapiens
Source: Enrichr library LINCS L1000 Chem Pert Consensus Sigs
Set type: genes differentially expressed after treatment with a drug or compound
Resource: https://maayanlab.cloud/sigcom-lincs/#/Download

Up-regulated or higher (245):
AACS, ACAT2, ACE2, ACLY, ACSF2, ACSL3, ADD3, ADIRF, AGT, AK4, AKAP12, AKR7A2, ALDOC, ALOX5, AMACR, ANG, ANXA2, ANXA3, ANXA5, ARF3, ARHGEF3, ASRGL1, ASS1, BAMBI, BHLHE41,
BIRC3, BTG1, CANT1, CARMIL1, CBR4, CCDC92, CCN3, CCPG1, CD44, CDH13, CDH2, CETN2, CFB, CHI3L2, CIAO3, CKAP4, COG7, COL11A1, CPPED1, CRIP1, CRYBG1, CSGALNACT1, CYBRD1, CYP1B1, CYP51A1,
DDIT3, DDIT4, DHCR7, DHTKD1, DIXDC1, DNAJA3, DNAJB9, DNAJC10, EBP, EIF5, ELOVL5, ELOVL6, EMP3, EPB41L3, ERAP1, ERGIC2, FABP6, FADS1, FADS2, FAM171A1, FCER2, FDFT1, FDPS, FGF2, FKBP14,
FTH1, FZD5, G6PD, GALNT6, GANAB, GCH1, GM2A, GNAI1, GPR18, GPRC5B, GRB7, GSAP, GSDME, GSPT2, HAT1, HERPUD1, HMGCS1, HSD11B1, HSPA2, IARS2, IDH1, IDI1, IFNGR1, IGFBP6, INSIG1,
IQCK, IQGAP2, IRS2, ISCU, KCNJ16, KCTD12, KRT19, KRT81, LARP6, LDLR, LGALS2, LGALS3, LMO4, LOX, LPAR1, LSS, LTA4H, LTBP3, MAB21L2, MAGED1, MAGED2, MDK, MEIS1, MFAP5, MGAM,
MMD, MNS1, MPHOSPH8, MSMO1, MYO5C, NACC2, NCF2, NEFH, NME4, NMI, NREP, NSDHL, NUCKS1, NUDT4, NUPR1, OAS1, OAT, OGN, OPTN, PADI2, PAK1, PANK2, PBX1, PCNA, PCP4,
PDE4B, PDGFC, PDIA3, PDLIM4, PEBP1, PEG10, PFKP, PGAP3, PHYH, PIP, PIPOX, PKIG, POSTN, PRPF4, PRUNE2, PTGES, R3HDM2, RAB11FIP2, RAB29, RARRES1, RASSF2, RDH11, RELB, RGS1, RHOQ,
RIPOR2, RNF167, RNFT2, ROBO1, RRAS, S100A4, SAMD4A, SCD, SCGB1D2, SCGB2A2, SEMA6A, SEPHS1, SERINC5, SH3YL1, SI, SIRPA, SLC12A1, SLC16A4, SLC17A5, SLC1A4, SLC22A4, SLC25A1, SLC31A1, SLC5A6, SLC7A11,
SLC7A7, SMAD1, SOBP, SOD2, SORD, SOX9, SPAG16, SPARC, SPINT2, SQLE, SSPN, STAP2, STARD3, STEAP1, STK10, SULF1, SYT1, TAPBP, TBX3, TCIM, TIMP3, TM7SF2, TMEM135, TMEM243, TMEM97,
TMT1A, TNFAIP2, TNFAIP3, TNFAIP8, TOM1L1, TRAPPC3, TRIB2, TRIM14, TRIM2, TRIM38, TSPAN8, TUBA1A, VAT1, VCAM1, VCL, VPS37B, WASHC4, WT1, XPOT, ZNF652

Down-regulated or lower (248):
MICALL1, SUPT5H, IPO13, RPRD2, YWHAE, PLS3, UBE4A, RPA2, RAB25, MAGEA3, THOC7, PSD3, SDC2, SELENOP, CGA, TMEM14B, OPHN1, LYPD3, ACSL5, SUPV3L1, ITGAE, CIT, RGS5, CLC, S100P,
CTSW, SLC34A2, PSMD13, GAMT, RUVBL1, REC8, A2M, CCL21, IGFBP3, SFTPD, TNNC2, PGC, ESR1, CALML3, ENG, ADM, ADGRF5, COL17A1, RNASE1, APOD, CRCT1, DUSP7, MRPS2, FUT9, TMEM70,
MFAP2, SDC1, ACTA1, TUBB3, SPRR3, MAP7D1, SFTPA2, RCAN2, HYAL1, EEF1A2, TOR4A, HNRNPL, DSG3, MYL2, TTR, TTC39A, MT1M, MET, PLK2, CISH, TACSTD2, ACTN4, MUC5B, RPL39L, BTBD3,
MAGEA6, SLCO4A1, NOTCH1, ABCC5, AKR1B10, NXN, IKZF1, MAP7, IGFBP2, CFTR, STAP1, ETS2, DLK1, CKM, GPC1, PRG2, RPS17, KLHL41, HDC, SEMA3C, GCLM, TSPAN7, POLR2L, SLC39A8, KRT1,
SFTPC, SLC39A6, CDC20, RGS4, RAMP3, PTPN3, TEX10, HOPX, TNNI2, MCF2L, LMNB2, NUTF2, ATP5MG, PDE10A, PAX6, C1QA, FOLR2, SMARCD3, RPL36, SLN, PRTN3, MLLT3, TXN, P3H2, MYBL1,
HOXB6, CEP55, MN1, SERPINB5, SPP1, TESC, SPARCL1, GPER1, TIMCC, PSMD2, SLPI, ZBTB18, ZNF211, SERPING1, PERP, S100A2, IFI27, DDAH1, SPRR1A, TFF3, PPIF, TTN, SPINK5, LAMA3, EGFL7,
ANXA10, TUBB4B, KRT6B, CHD7, STAB1, CLTB, GATA2, VAV3, NPTX2, CETP, LCN2, DLC1, ENO3, LEFTY1, KRT5, RHCG, MT1X, TACC2, ZDHHC13, SPON2, LPCAT1, GTSE1, CTNNAL1, MAOA, PRKCI,
PCDH17, CRLF1, KRT16, ZNF586, HRAS, SLC16A6, HEY1, ENTPD3, CA12, CELF2, RANBP6, EXPH5, ABHD2, TP53BP2, SUSD4, VDAC1, IMPA2, MYBL2, AASDHPPT, SFN, TSPAN4, C4BPA, S100A8, CYP2A6, TNNT1,
PLEKHM1, CAPZA2, CILP, TM9SF3, NNMT, KRT6A, MYL1, PFN2, EPB41L4B, DEFA4, RND3, KLK11, C1QB, CRK, RAPGEF2, SLC25A14, AMIGO2, SFTPB, TP63, PCOLCE, HTRA1, KLK10, TNNI1, AQP3, SPRR1B,
HABP2, NFATC3, EPHX1, COQ8A, FAM3C, TUBA4A, ITM2A, CLDN10, GSTM3, MAGEA12, CA2, RTN2, POLR2F, VWF, RPP30, CDA, CXCL14, SOWAHC, COL2A1, ACTC1, AURKB, CCN1, SCD5

Gene list: Reserpine
